Gene set: Clomipramine-115 mg/kg in Water-Rat-Liver-1d
Species: Rattus norvegicus
Database: Enrichr library DrugMatrix
Set type: genes differentially expressed in rat or human cells and tissues after a compound
Resource: https://ntp.niehs.nih.gov/drugmatrix/

Up-regulated or higher (299):
Rnf130, Ces1c, Alas1, F10, Akr7a3, Echdc2, Tgoln2, Retsat, C5l1, Nop53, Ctbs, C4bpb, Fetub, Spp2, Acadm, Cyp3a23-3a1, Krcc1, Lamp2, Dpyd, Atp5mc2, Klf9, Ugt2b15, Sod1, Chmp5, Sdcbp,
Pgrmc1, Tfam, C1galt1c1, Glyatl2, Ugdh, Cox7b, Zfp36l2, Havcr1, Apoe, Rnpc3, Hnrnpm, Txndc12, Ece1, Hibadh, Ammecr1l, Golga7, Popdc2, C10h5orf15, Akr1d1, Abcc2, Rpl29, Fth1, Use1, Pgcka1, Plpbp,
Ephx1, Dpys, Uqcrh, Clta, Reep6, Bola1, Zfp260, Icam1, Ctsh, Ptgr1, Rps17, Ltap1, Plaat3, Slc27a2, Naxd, Hsbp1, Jtb, Rbbp7, Akr1c14, Cpb2, Wbp1l, Slc46a1, Mxd4, As3mt, Pts,
Ufsp2, Gch1, Acadl, Ndufs6, Srd5a1, Pitrm1, Sephs2, Cebpa, RGD1561181, Hdip1, SULT1C1, Ndufs2, Emc3, Polr2f, RGD1564906, Crot, Gsr, Etfb, Rpl32, Rps6, Cdo1, Hoga1, RGD1565889, Klkb1, Cdv3l1,
Snrnp25, Rack1, Atp5f1c, Rps3a, Jchain, Rps8, Ang, Gtf2h5, Prdx1, Baat, Mrpl9, Timm10, Cfi, Os9, Pdia5, Tpsb2, Cpn1, Orm1, Cbfb, Gls2, Acox1, Maf1, P4hb, Chpt1, Ppp4r3a,
Atp1b1, Hspa8, Grhpr, Fmo5, Gamt, Serpina10, HIAT1, Prodh2, Erap1, Hmgb1, Rpl35a, Paics, Mtarc2, Sult2a1, Mterf2, Aldh6a1, Mtss1, Acox2, Plg, Azgp1, Cyb5a, Il1rap, Tsku, Sqor, Decr1,
Adtrp, Ndfip1, Psmb4, Mgst1, Slc10a1, Zc3h15-ps3, Nop10, Apcs, Sorbs1, Atp5mf, Pbld1, Hspa5, Cmbl, Hrg, Slc2a2, Asgr2, Rdh16, Slc22a18, Dhtkd1, Pacc1, Tmem150a, Sdf4, Enpp2, St3gal6, Gsta2,
Ankrd13c, Phb2, Eci3, Abca8a, Irf2bpl, Rab5if, Fgf9, Fam120a, Ugp2, Sds, Sypl1, Hadh, Acsl4, Cyp2e1, Pon2, Hexa, Acsm2, Rpl23, Ankrd46, C3, Man1a1, Rnase4, Ftcd, Erlin1, Ndufb7,
Rida, Rpl12, Mst1, Nupr1, Cdc50a, Bri3, Nr1i2, Lcat, Mat1a, Cyp2c6, Cept1, Zfp638, Tmed2, Stradb, Chchd3, Psme1, Tmem183a, Stbd1, Scp2, Aox1, Hypk, Hsd17b10, Rnf128, Cops4, Ran,
Agxt2, Rpl10, Vegfa, Nit2, Rpsa, Bag1, Gcgr, Apoa5, Tmem14c, Lurap1l, Lrp11, Lgals8, Ilk, Rps7-ps20, Actr10, Dgat2, Slc25a25, Fmo3, Mrps33, LOC366772, Pck1, Memo1, Hsd17b2, Cops9, Slco2b1,
Vmp1, Dusp11, Herpud1, Maob, Galnt11, Mphosph8, Rab17, Gclm, Atp5f1a, Gstm1, Gsta3, Zfand6, Abat, Ca5a, Pigr, Enpep, Nr0b2, Luc7l2, Hhex, Agt, Tm4sf4, Otc, Tram1, Klf15, Ifrd1, Oaf,
Cd63, Vtn, Jade1, Bcap31, Il6r, Hp, Lipc, Glod5, Slc25a30, Rps5, Npm1, Kmo, Rpl39, Akt1, Mbl1, Cops2, Cul3, Selenbp1, Smpdl3a, Bag3, Ybx1, Pyroxd2, Fh

Down-regulated or lower (301):
A2m, Abcb11, Abcc6, Acaa2, Acly, Acsl3, Acss2, Acta2, Adh1c, Adipor2, Adora3, Adra2b, Ahcy, Aifm1, Akr1a1, Alb, Apoa1, Apoa2, Apoc1, Arhgef19, Asic3, Atp5f1d, Atp5mc1, Atp5pb, Atp5po,
Avpr1a, Banf1, Bckdhb, Bet1, Bkgd, Bmal1, Bsg, C13h1orf115, C18h18orf32, C1qbp, C9, Ca3, Canx, Carhsp1, Ccl6, Cd302, Cd74, Cdc42, Cela1, CES5, Cideb, Clcn1, Clpx, Clu, Cmpk1,
Comt, Copb2, Copz1, Cp, Creg1, Creld2, Csrp1, Cstb, Cth, Cxxc5, Cycs, Cyp1a2, Cyp2a2, Cyp2c11, Cyp2c22, Cyp2f4, Cyp3a18, Cyp51, Ddx1, Depp1, Dexi, Dhrs1, Dohh, Dus1l, Dusp2,
Eif2s1, Eif4g2, Eif5, Eif5b-ps1, Erp29, Esd, Ethe1, Fabp1, Fads1, Fads2, Fam98a, Fasn, Fbxo9, Fkbp11, Fmo1, G0s2, G6pc1, Gadd45gip1, Gc, Gda, Gdi2, Ghdc, Glul, Gnmt, H1f0,
Hacl1, Hao2, Hmga2, Hmgcs1, Hmgn1, Hprt1, HSD3B, Hspb3, Hspe1, Htra1, Ibsp, Idi1, Igfbp3, Immt, Insig2, Itih3, Itih4, Itpa, Kank1, Katnbl1, Kcna2, Kynu, Lage3, Lamtor1, Lamtor2,
Ldha, Ldhal1, Lman1, LOC120101643, LOC120102456, LOC302085, Lrp1, Lypla2, Manf, Marchf6, Mgat1, Mgat3, Micos10, Mif, Mpc1, Mrpl15, Mrpl16, Mrpl17, Mrpl42, Mrpl53, Mrps12, Mrps16, Mrps24, Mrps5, Msmo1,
Msrb1, Mtarc1, Mtch2, Mvd, Mvk, Nap1l4, Ndufa3, Ndufa5, Ndufaf8, Ndufb11, Ndufb8, Ndufs7, Nfatc4, Nfe2l2, Nfib, Nlgn2, Nme1, Notch2, Nptxr, Nr1h3, Nr1h4, Nrep, Nsdhl, Pabir1, Pah,
Pdia3, Pecr, Pemt, Pgam1, Pgap6, Pgk1, Phlda3, Pitpnb, Pklr, Plpp3, Pmvk, Pnrc1, Polr2i, Pon1, Ppa1, Ppm1a, Ppp1r3c, Ppp2cb, Prdx4, Proc, Prodh1, Prph, Prpsap2, Psma4, Psma5,
Psma6, Psmb10, Psmb3, Psmc1, Psmc4, Psmd13, Psmd2, Psmd3, Psmd4, Psmd6, Psmg1, Puf60, Pxmp4, Rab38, Rad23b, Rai14, Rarres2, Rbp1, Rcbtb2, Rdh11, Rdh7, RGD1563521, RGD1565157, Rmnd5a, Rnf114,
Rnf19a, Rpl6, Rps11, Rps19, Rps20, Rrp7a, S100a16, Sar1b, Sdf2l1, Sdhb, Sec11a, Sec22b, Serp1, Serpina3c, Serpina3m, Serpind1, Sert1, Shmt2, Sigmar1, Slc25a20, Slc34a2, Slc38a3, Slc39a4, Slc40a1, Smad5,
Smim14, Snrpel1, Snw1, Sparc, Spcs3, Srsf5, Ssna1, Ssr2, Stac3, Stt3b, Sub1, Sult1e1, Sumo3, Swi5, Tacr1, Taldo1, Tfrc, Tln2, Tmbim6, Tmed10, Tmed7, Tmed9, Tmem126a, Tmem176a, Tmem254,
Tmem50a, Tmem97, Tprg1l, Tpt1, Trappc1, Trim28, Tsc22d1, Tspan31, Tst, Ttc1, Ttc13, Tuba1b, Tubb4b, Txn1, Txnip, Ubl4a, Ubqln1, Uqcc2, Urah, Vps29, Vps51, Wdr83os, Wfdc2, Yipf1, Yipf5,
Zfp598
